MCF7 ZILEUTON 10NM 24H
Homo sapiens, Enrichr library Sciplex Drug Perturbation Signatures 2025

Set type: genes differentially expressed after treatment with a drug or compound
Resource: https://jaspar.elixir.no/

Up-regulated or higher (497):
ABCA5, ACBD6, ACIN1, ACSS3, ADAR, ADCY9, ADGRA3, ADGRG6, ADGRV1, ADISSP, ADNP, AFAP1, AGPAT3, AKAP9, AKT1, ANKRD11, ANKRD12, ANKRD28, ANO10, AP1G1, APBB2, APOD, APP, AREG, ARFGEF1,
ARIH1, ARSD, ASAP1, ASAP2, ATAD2, ATP13A3, ATP1B3, ATP5F1E, ATP6V1G1, ATP8B1, ATRX, AVL9, BLTP2, BMP7, BMPR1A, BMPR2, BPTF, BRCA2, BRD1, BRD2, BRD3, BRI3BP, BSG, CABLES1, CACUL1,
CALM1, CALR, CAMK2D, CANX, CAPN15, CARM1, CBFA2T3, CCDC47, CCDC6, CCSER2, CDC25C, CDC42BPB, CDPF1, CDR2, CDV3, CELF1, CENPB, CENPF, CEP128, CEP192, CEP290, CEP350, CERT1, CHD4, CHD6,
CHD8, CHURC1, CLASP1, CLASP2, CLDN3, CLTC, CMTM4, CNNM2, CNOT2, COMMD10, COP1, COX7A2, CSDE1, CSE1L, CST3, CTCF, CTSA, CWC27, CXXC5, DDX42, DDX54, DHX9, DIAPH1, DIAPH2, DIAPH3,
DICER1, DIDO1, DIP2B, DIS3L2, DLC1, DSPP, DYNC1H1, ECHS1, EFNA5, EIF3A, EIF4G1, EIF5, EIF5B, ELF3, EMB, EMP2, ENAH, ENOX2, EP300, EP400, EPHA4, EPRS1, EPS15, EPS15L1, EPS8,
ERBB3, ERBB4, ERBIN, ERH, ESR1, EXOC6B, FAF1, FAM193A, FAU, FBXO34, FDPS, FIBCD1, FLNA, FMN1, FN1, FNBP4, FNDC3B, FOXK2, FOXO3, FREM2, FTH1, GAB2, GABPB1, GATA3, GIPC1,
GOLGB1, GOLM2, GOLPH3, GPATCH2, GPRC5A, GREB1, GTF2A1, GTF2H3, GTF2I, H3-3B, HACD2, HACD3, HDGFL3, HELZ, HILPDA, HIVEP1, HMGN1, HNRNPK, HNRNPU, HS6ST3, HSP90AA1, HSP90AB1, HSP90B1, IER5L, IFI6,
IFNAR1, IGFBP4, IL17RA, IMMT, INTS1, IQGAP1, ITGB5, ITPR2, ITPRID2, ITSN2, JMJD1C, KCTD20, KDELR1, KHDC4, KIDINS220, KIF13A, KLHL36, KNL1, KNTC1, KRT19, KTN1, LARP4, LCOR, LDLRAD4, LEPROT,
LGALS3BP, LIMS1, LMBR1, LPCAT1, LRBA, LRRFIP1, LSG1, LSM14A, LSM14B, LY6E, MACROD2, MAP4, MARCKS, MARCKSL1, MARK2, MBD5, MBNL1, MBTD1, MDM2, MED12, MED13, MELK, METAP2, METTL8, MIPOL1,
MKI67, MLEC, MPP2, MRPL13, MTDH, MYBL2, MYCBP2, NAV2, NCEH1, NCOA1, NDUFV3, NEBL, NEMF, NEO1, NFATC3, NFIB, NHSL1, NIPBL, NKAIN1, NOP58, NOTCH2, NPLOC4, NR2F2, NRIP1, NSD2,
NT5C2, NUP107, NUP160, NUP62, NUSAP1, NXNL2, OPA3, OPHN1, OSBPL1A, OXR1, PABPC1, PALB2, PARD3, PARP4, PATJ, PBRM1, PCDHB16, PCNX2, PCSK7, PCYOX1, PDE8A, PDIA3, PDPR, PDS5A, PFDN5,
PGCKA1, PGR, PGRMC1, PHACTR2, PHIP, PIK3CB, PITPNC1, PITRM1, PKN2, PLEC, PLEKHG3, PLK2, PLOD2, POGZ, POLR2E, POM121C, PPFIA1, PPIB, PPIG, PPP2R5A, PPP2R5E, PPP4C, PRDM2, PREX1, PRKCE,
PRKX, PROSER2, PRPF38B, PRPF40A, PRR14L, PRRC2C, PSMB1, PSMD6, PSPC1, PTBP1, PTK2, PTP4A2, PTPRK, PTTG1IP, PURA, QKI, R3HDM1, RAB14, RABGAP1L, RAD23A, RAD51C, RALGAPA1, RALGPS1, RAP2C, RASGRP1,
RASSF8, RBBP6, RBL1, RBM15, RBM3, RCOR1, REV3L, RIC1, RMND5A, RNF213, RNF24, RPL11, RPL13A, RPL14, RPL15, RPL28, RPL31, RPL37, RPL4, RPL5, RPL7, RPL7A, RPL8, RPL9, RPS12,
RPS14, RPS21, RPS23, RPS24, RPS3, RPS4X, RPS8, RSL1D1, RSRC2, RTN3, RUBCN, RYBP, S100A11, SACK1B, SASH1, SCAF1, SCAF11, SCAMP2, SCD, SCFD1, SCUBE2, SEC24B, SECISBP2, SEH1L, SENP6,
SEPTIN7, SERF2, SESTD1, SET, SETD2, SETD5, SFSWAP, SH3BP5, SH3D19, SH3GLB2, SH3YL1, SHANK2, SIPA1L1, SIPA1L3, SLC12A2, SLC1A5, SLC25A24, SLC38A1, SLC38A2, SMC5, SMCHD1, SMYD2, SNRPA, SOCS4, SOS1,
SOX4, SPDEF, SPG7, SPIDR, SPPL2A, SPTBN1, SQSTM1, SRBD1, SRRM2, ST3GAL1, STAG2, STAU1, SULF1, SUMO2, SYNE2, TANC2, TAOK1, TBC1D5, TCF12, TEAD1, TENM3, TGOLN2, THBS1, THRAP3, TIMP2,
TJP1, TLE3, TLE5, TM9SF3, TMBIM6, TMEM150C, TMEM192, TMEM33, TMOD3, TMSB10, TNFRSF12A, TOP1, TOPBP1, TPD52L1, TPRN, TPT1, TRIM11, TRIM28, TRIM33, TRIM66, TRIO, TRPM7, TSC2, TSG101, TTC28,
TTC3, TTLL10, TXNDC16, TXNIP, TXNRD1, UACA, UBE2E2, UBE2G2, UBE2H, UBE2R2, UBR2, USP4, VAPB, VAV2, VCP, VEZT, VIRMA, VPS35L, VPS72, WAC, WAPL, WASF2, WDR59, WWC1, XBP1,
XPO1, XRCC3, XRCC4, XRCC5, YPEL3, YWHAB, YY1, ZBTB1, ZBTB25, ZDHHC12, ZFP36L2, ZFP64, ZFR, ZMIZ1, ZMYM2, ZMYND8, ZNF106, ZNF148, ZNF217, ZNF609, ZNF703, ZRANB1

Down-regulated or lower (499):
HMMR, SEC31A, STX8, CCT7, WWTR1, IVNS1ABP, RALY, PIGL, CAMKK2, COX6C, RNF19A, IMMP2L, CAPN7, SDK1, ALKBH5, SUPT16H, PLXNA4, POLR2A, ATXN2, LARGE1, PPME1, POTEF, FBXL20, IQCN, HSPB1,
NDUFS5, POLR2L, TMTC2, SRGAP2, STRN3, KRT8, DLG5, GINS1, MYO16, ERI3, GPD1L, NALF1, TMEM65, TSTD2, STX5, SEMA3C, PPM1H, GNPTAB, NECAB1, FBXL5, ASCC2, OGG1, DSTN, LLGL2, ZCCHC7,
VGLL4, LUC7L, MAP3K2, MAP7, RNASE3, HOOK1, TYW1, CTSD, FXYD3, MRPS11, AKAP1, PPA2, PKIB, MMAB, ACACA, CDC42SE1, CCT4, BTBD9, SGMS1, ACLY, ORAI2, DLGAP3, BRAF, PISD, ASPM,
PRRC2B, MAP4K3, RPUSD3, ETF1, STIL, FBXO28, RANBP17, UVRAG, GPBP1, ABHD2, RHEB, TMED10, POLDIP3, ABHD3, XRCC6, SLC20A2, UBR3, FGD4, APLP2, NGLY1, ARID5B, NFAT5, LITAF, BAIAP2L1, DTNB,
CSTF3, NR6A1, SEC24C, YWHAZ, ZNF638, AGFG1, NAP1L1, CADM1, PCGF6, STK24, PLD3, RC3H2, SOS2, STX12, OSBPL10, TNKS2, ILKAP, TP53BP1, SF3B3, TUBD1, UBE2E1, ANKLE2, ACTR3, SMURF1, TMX1,
RNGTT, PPP1R2, EIF3H, ARSG, GPR137C, HSDL2, MAML3, KANK2, TMEM164, GNAQ, TSPAN31, TSEN2, DNAJC22, NBEAL1, SERPINA3, EZR, PERP, RPS13, TRERF1, SLC24A3, GPHN, PCBP2, MRPS23, N4BP2L2, BRCA1,
SRPK2, PLXDC2, ZZZ3, PKM, KITLG, RPS6KB1, SULF2, HERC4, IDI1, BIRC6, INTS2, GLYR1, YWHAE, FAM149B1, ARL15, CAMTA1, ANKIB1, BCL2, XPO4, MZT2A, PTPRA, AGO3, AOPEP, IGF1R, PRNP,
STK10, B4GALT1, SAMD8, DHCR24, RSF1, SNRPD2, THSD4, PICALM, MDGA2, ETFA, ACTR3C, IDH2, MECP2, GALNT10, IQANK1, TFDP2, AK1, R3HDM2, WWP1, GNPDA1, FAM174B, GNG5, ZFYVE1, FAM120B, DOP1B,
MECOM, ATRAID, MYO1E, ARL8B, UNC13B, SLC38A9, MYO5C, LCORL, SLC25A13, FAM168A, H1-10, SYT10, BCAS3, CD9, BUD23, KIAA1671, EEIG2, ZBTB4, EIF2B3, ANKS1B, EHMT1, UBE2L3, SUPT6H, DNAJC5, ASH1L,
FHIT, TRIM56, PPP2CA, ZMYM5, VPS53, IFIH1, MAST4, ATL2, LETMD1, RHOBTB3, MIS18BP1, NCOA6, LNX2, DAGLB, KYNU, MALRD1, RPL27, ARHGAP17, KRT18, DIP2C, NAALADL2, GRN, FXR1, RSBN1, TMPRSS4,
BFAR, USP22, SPOP, NHERF1, PHYKPL, CALU, MCCC2, RGS6, ATP11A, DAG1, TAOK3, RAB5A, NCOR1, CLCN3, RAB10, NCOA3, TACC2, UST, POLA2, MARK3, BRIP1, ITCH, INTS8, UBE2N, CFAP97D1,
VTI1A, AURKAIP1, HOMER2, ZNF7, SEMA3B, ATP2A3, CFAP44, NOL11, ACTN1, TOM1L2, HELZ2, MCM3AP, NOS1AP, TLK2, JAK1, TNRC18, GFRA1, PRKCA, APMAP, VAPA, KIF3B, SEPTIN6, ENSA, KAT6B, AP2S1,
MEF2A, PDCD7, LRIG1, UQCRQ, DHX15, PIP4K2A, SERINC5, PAPSS2, IQCB1, PHF21A, NAV1, CHRNA5, DDX5, RAD18, GNAI3, NDUFS8, BCAS2, RPS6, EPB41L5, ODR4, SYAP1, CAV1, NUP214, UBAP2, PRPSAP1,
GAPDH, GPER1, MRC2, METTL2A, EFCAB14, SCARB1, CACNG4, SMAD3, CD59, PDZRN3, FZR1, ADAMTS9, RTN4RL1, EIF4G3, PLCB1, FGF13, MAP3K5, FUBP3, CBX3, FBXL17, SRP54, TSR1, TTC17, HEATR5B, PSMF1,
RAB21, JUP, ZNF277, SLCO3A1, TMEM132A, SPATS2, ERRFI1, GTF2IRD1, NSMCE1, BICRAL, PACSIN2, LDLRAD3, ASCC3, ZFHX3, TRA2A, LDLR, ZSWIM6, MROH1, GNAS, MMS22L, ESRP1, PPP2R3C, KMT2A, TTC7B, VPS13B,
RICTOR, ATP6V0E1, PSEN1, KDM4C, ZFAND3, TOP6BL, SRGAP1, RAB22A, LOC112694756, STAT1, RGS17, CCNT1, EVL, TMEM120B, CHEK2, HSPA5, NAPEPLD, PIP5K1A, DPEP2, DNASE1, EXOSC6, CFDP1, RPLP1, MACF1, METTL15,
CRYBG1, ELAPOR1, TANK, ABCC5, MYO1D, PHF14, SNRPA1, IGFBP5, PACS1, PSME2, RAP1B, PCDH7, SLC39A6, MED13L, SETD3, BTRC, CCDC170, SLC7A2, JAK2, CD58, ATXN1, SYTL2, CCDC85C, MAU2, ADAM10,
FUT8, CD63, WWOX, CASZ1, PBX1, TTC19, IDE, NEK11, UXS1, TIAM1, YIPF2, BCL9L, CYRIB, BASP1, ODF2, KIAA1217, TPM4, CDC14A, STYXL1, WEE1, MUSK, TPM3, SMYD3, SLC22A23, DDAH1,
DPYD, MYH9, DOCK1, PRLR, TET2, DMXL1, CAMKMT, YLPM1, RPL37A, FOXP1, RPN1, TBCD, PMEPA1, ITM2B, TLE1, SIN3A, CMSS1, ESYT1, PPM1D, FNBP1L, ANAPC16, LPP, RBM26, RBFOX2, DCAF7,
SNX24, ABCB9, STX16, IRS1, ROCK1, PDE7A, VPS13C, CSNK2A2, TRRAP, GUK1, FKBP4, BAIAP2, BCL2L13, SLC25A26, TASOR2, TAF2, UBN2, KDM3B, COG5, RASA2, PPDPF, PLEKHA5, MREG, MAGI3
